Gene set: WHRN
Organism: Homo sapiens
Source: Harmonizome dataset CM4AI KOLF21J CRISPRi Gene Perturbation Atlas
Set type: gene perturbation
Association: gene-gene perturbation associations by differential expression of gene A following perturbation of gene B
Measurement: gene expression by RNA-seq
whirlin (NCBI Entrez Gene Database, 25861)

Increased expression (250):
GJA4, UNC13C, PEAR1, DRICH1, SH2D6, SPICE1, OR2AG2, LRRC56, FOLR3, GFI1, CXCL2, OR2B6, BTLA, PCDHB7, COX4I2, UPK3B, AGTR1, CEMP1, WDR87, MS4A4E, LIPH, NXPH4, BTK, MUC6, NOTUM,
OR13C3, MPP4, ITIH2, SLC22A6, EPHB3, DDX53, RNASE9, VENTX, PRSS22, NRSN1, DSPP, ACY3, MYO1G, FAM216B, C1orf141, HCST, NLRP10, KHDC3L, KCNE2, DLX4, F2, MAGED4, SHE, HBM, CHTF8,
SPMIP10, GPX6, LDB3, ABCC12, PCP4L1, IMPG2, HTR3E, CSAG1, DLK2, PABPC1L2A, ARHGAP15, SAPCD1, GIPC3, DEFB108B, LOC124906010, LOC122526780, H4C14, SERTM2, H2BC3, ERFE, CIROP, GASK1B, H4C1, TTLL13, CCR9,
SLC9A3, TMIE, TFPT, ARL5C, RHOXF2, RLBP1, ATP13A4, BPIFA2, ARHGDIG, SLC22A10, RNF151, CFAP99, TUBA3E, CHRD, PDE1B, ZIC4, CXCL16, OR2AT4, UROC1, C10orf67, SCN10A, IL31RA, BBS5, WNT11, NDRG1,
CDH10, SLC4A1, MORN5, ARR3, CRHBP, TMEM132D, MYF5, FNDC9, DLX3, FNDC1, CCDC152, HSD11B1, OR52N5, MYLK2, NKX6-3, GFY, PCDHGB5, TP53AIP1, KCNK3, KCNK7, MR1, MAMLD1, TBXA2R, KRT222, INPP4B,
SPATA31E1, P2RY13, ALOXE3, SERPINA5, SLC22A24, MAMDC4, ADGRA1, KLK6, CDC20B, ASTL, PTPN20, CFAP61, HAMP, NCR3LG1, SKAP1, EYA4, TGM7, HTR4, STRC, TMEM45B, ZNF831, PRAP1, CD8B, PATE2, PSMB8,
PPP1R3G, NFE2, ICAM5, PSTPIP1, GALNT5, NANOS3, MMP10, ANGPTL7, LY6G6C, ZPBP, DEFB134, RUFY4, ESPNL, IFIH1, CSPG4, ALDH1L1, SERPINB4, PLA2G4B, PMP2, STMND1, MEIS1, ADRA2C, POTEJ, SMPD3, ADGRF5,
CARD9, LAMB3, C5AR2, MB, MYZAP, HBQ1, GPR146, ZNF841, KLK13, CLTB, NHP2, NSMAF, MT1X, MPV17L2, MYL6, HOMEZ, XPC, SENP6, CSGALNACT1, ELAVL4, SEMA4G, HEXD, EBF3, TENT5C, SLC4A9,
ITGA11, ADAM11, OR14A2, CPSF6, PDE6D, RALGAPA2, YWHAH, CCND2, CRACDL, GBX1, TMEM47, TGIF1, ACAT2, NUP54, SLC25A44, NRXN2, MAN2C1, ERG28, ZNF623, TAC3, C6orf136, PON2, HLA-DMB, TIPIN, ALOX12,
FBXW9, ST3GAL6, ENTR1, CCM2, MAPK10, SOX5, SPATA2L, ESYT1, NHLRC2, AKAP6, STK31, SIVA1, ARVCF, FRG1, SMARCA4, IRF7, SOX15, RUNDC3A, CAV2, ATG3, PAK3, ANKDD1A, RAD23B, RPS15, STXBP2

Decreased expression (107):
- NBN (nibrin)
- RAB3IL1 (RAB3A interacting protein like 1)
- AMIGO1 (adhesion molecule with Ig like domain 1)
- MYO15B (myosin XVB)
- KRIT1 (KRIT1 ankyrin repeat containing)
- MSS51 (MSS51 mitochondrial translational activator)
- PRX (periaxin)
- DRC3 (dynein regulatory complex subunit 3)
- PIM1 (Pim-1 proto-oncogene, serine/threonine kinase)
- CASKIN2 (CASK interacting protein 2)
- FRZB (frizzled related protein)
- STAG3 (STAG3 cohesin complex component)
- MRPS27 (mitochondrial ribosomal protein S27)
- ANKRD37 (ankyrin repeat domain 37)
- C3orf22 (chromosome 3 open reading frame 22)
- ZNF575 (zinc finger protein 575)
- LGALS9 (galectin 9)
- ADRA1A (adrenoceptor alpha 1A)
- TMEM213 (transmembrane protein 213)
- CBLN1 (cerebellin 1 precursor)
- KLHL35 (kelch like family member 35)
- GGN (gametogenetin)
- SCIN (scinderin)
- RNASE1 (ribonuclease A family member 1, pancreatic)
- DNAH2 (dynein axonemal heavy chain 2)
- ATG9B (autophagy related 9B)
- SLC9A2 (solute carrier family 9 member A2)
- CXCR5 (C-X-C motif chemokine receptor 5)
- ADGRD1 (adhesion G protein-coupled receptor D1)
- SLC45A1 (solute carrier family 45 member 1)
- LMNTD2 (lamin tail domain containing 2)
- PPP1R14C (protein phosphatase 1 regulatory inhibitor subunit 14C)
- PCDHGA5 (protocadherin gamma subfamily A, 5)
- MUSTN1 (musculoskeletal, embryonic nuclear protein 1)
- ENTPD3 (ectonucleoside triphosphate diphosphohydrolase 3)
- CCNP (cyclin P)
- FYB2 (FYN binding protein 2)
- GLT8D2 (glycosyltransferase 8 domain containing 2)
- STARD6 (StAR related lipid transfer domain containing 6)
- PLA2G5 (phospholipase A2 group V)
- FDXACB1 (ferredoxin-fold anticodon binding domain containing 1)
- AMPD3 (adenosine monophosphate deaminase 3)
- NSA2 (NSA2 ribosome biogenesis factor)
- STAT4 (signal transducer and activator of transcription 4)
- MYH11 (myosin heavy chain 11)
- POLR3G (RNA polymerase III subunit G)
- ACP1 (acid phosphatase 1)
- HNRNPU (heterogeneous nuclear ribonucleoprotein U)
- BAALC (BAALC binder of MAP3K1 and KLF4)
- BNIPL (BCL2 interacting protein like)
- TMEM255B (transmembrane protein 255B)
- SMC1B (structural maintenance of chromosomes 1B)
- MMAA (metabolism of cobalamin associated A)
- PTGR2 (prostaglandin reductase 2)
- MRPL27 (mitochondrial ribosomal protein L27)
- WHRN (whirlin)
- ATRX (ATRX chromatin remodeler)
- SLC35E4 (solute carrier family 35 member E4)
- C16orf96 (chromosome 16 open reading frame 96)
- CARMIL2 (capping protein regulator and myosin 1 linker 2)
- HSPBAP1 (HSPB1 associated protein 1)
- RMND5B (required for meiotic nuclear division 5 homolog B)
- TAF6L (TATA-box binding protein associated factor 6 like)
- SCYL1 (SCY1 like pseudokinase 1)
- TMEM178A (transmembrane protein 178A)
- UACA (uveal autoantigen with coiled-coil domains and ankyrin repeats)
- SDCCAG8 (SHH signaling and ciliogenesis regulator SDCCAG8)
- EEF1AKMT3 (EEF1A lysine methyltransferase 3)
- MRPL4 (mitochondrial ribosomal protein L4)
- CDKN2D (cyclin dependent kinase inhibitor 2D)
- DLAT (dihydrolipoamide S-acetyltransferase)
- RAB7A (RAB7A, member RAS oncogene family)
- EFNA3 (ephrin A3)
- GOLGA1 (golgin A1)
- APIP (APAF1 interacting protein)
- SKIC3 (SKI3 subunit of superkiller complex)
- XXYLT1 (xyloside xylosyltransferase 1)
- BMPER (BMP binding endothelial regulator)
- MPPE1 (metallophosphoesterase 1)
- LIX1L (limb and CNS expressed 1 like)
- SLC22A4 (solute carrier family 22 member 4)
- EEPD1 (endonuclease/exonuclease/phosphatase family domain containing 1)
- ARHGAP6 (Rho GTPase activating protein 6)
- ZNF660-ZNF197 (ZNF660-ZNF197 readthrough)
- PSMD2 (proteasome 26S subunit ubiquitin receptor, non-ATPase 2)
- POLR3E (RNA polymerase III subunit E)
- MXRA7 (matrix remodeling associated 7)
- ZNF765 (zinc finger protein 765)
- SCART1 (scavenger receptor family member expressed on T cells 1)
- CBY3 (chibby family member 3)
- SIRT4 (sirtuin 4)
- PODNL1 (podocan like 1)
- ASNS (asparagine synthetase (glutamine-hydrolyzing))
- RASL11B (RAS like family 11 member B)
- GBGT1 (globoside alpha-1,3-N-acetylgalactosaminyltransferase 1 (FORS blood group))
- AARS1 (alanyl-tRNA synthetase 1)
- SLC44A3 (solute carrier family 44 member 3)
- RND3 (Rho family GTPase 3)
- KLF10 (KLF transcription factor 10)
- PFDN1 (prefoldin subunit 1)
- ARL10 (ARF like GTPase 10)
- TMEM69 (transmembrane protein 69)
- COQ8B (coenzyme Q8B)
- COX7A2L (cytochrome c oxidase subunit 7A2 like)
- RUFY1 (RUN and FYVE domain containing 1)
- TRHDE (thyrotropin releasing hormone degrading enzyme)
- EPN1 (epsin 1)
